Organism: Homo sapiens
Source: CM4AI KOLF21J CRISPRi Gene Perturbation Atlas, Harmonizome

Up-regulated genes (199):
PNPLA6 MEIKIN EGLN1 FOXS1 LRRD1 ADCY4 SIK3 CA5A RTN4RL1 TBX21 CINP TAS2R46 PHOSPHO1 ADAM7 C19orf73 TBC1D26 GRB2 C8orf90 AP2M1 FERMT2 SELP GPX5 ZCCHC14 ABHD15 PPIP5K1
PLCZ1 PKMYT1 KIAA0930 LIPH SACS MIOS ERRFI1 TNS4 PAX3 PCDHB8 H2BW2 HCST C1orf105 TFF3 CXCR4 AGAP2 TMEM132E NXPH3 HSPE1 MYL10 RFPL3 GOLGA8T UBR2 LIME1 TGM1
NHLH2 SOST CXCL1 RALB SLC5A9 BMP3 KCNA2 LRRC24 WDR93 CSTA ADTRP C1orf87 PRDM16 BTNL2 DPH6 HMX3 ABCA9 S100A3 ZBTB16 LOC112694756 NUDT14 TAMALIN OR9H1 PPA2 WFDC1
PKD2L1 GAGE12F PDZD8 GLTP XAF1 ELAVL4 NPIPA7 P2RX2 CYP2F1 TRPM2 SMPD1 LMOD3 MYOCOS ZNF593OS LMO3 ITK RASD2 SLC30A10 INHBE XCL1 DAW1 ORM2 NOD2 SKA1 CFAP141
ZNF287 STRIT1 MORN5 HPGDS SERPING1 RPS6KB1 OVOL1 GPAM THEM5 TMEM82 MEI1 ACTL10 ADSS2 TFAP2E RHCG PCDH20 TG ALDH1A1 SLC22A25 BTG2 SYCP3 AQP3 LMOD2 AZGP1 ANXA1
FNDC7 DRD4 ARRDC4 FAM163A VWA5B1 STK35 TDO2 NAA11 C1QTNF3 S100A1 PPP1R3C KCNE4 VWA7 RNF183 SLC37A2 ACAN CTXND1 ALDH1A2 HLA-DPA1 CLEC17A MAOB SDR9C7 HEXIM1 XPO4 MAMLD1
ARMCX4 NTN5 STING1 MUC16 GFAP HDGFL1 GSTT2B BHLHE40 OBSCN MUC22 PDF RNASEL BLK HES7 ITGA2B SPATA31H1 TMEM235 SLC17A8 PRAP1 RHCE PABPC1L2B BLNK OIT3 NLRP1 MLC1
TNFAIP3 GGT5 SSPN HORMAD1 SHPRH OLAH NGB ATP6V1E1 TMOD1 DMKN ZNF596 CEP295NL ZNF296 TMPPE GFI1B RUNX1 CHCT1 MANSC4 SERPINA5 IL36R AMER3 KCNA5 TEX13D RNF39

Silenced gene: HACL1
